Organism: Mus musculus
Source: Enrichr library RNAseq Automatic GEO Signatures Mouse
Set type: genes differentially expressed between conditions of a GEO RNA-seq study

Up-regulated or higher (250):
Nek1, Kif11, Tfam, Scarb2, Tmpo, Top2a, Eprs1, Hnrnpd, Lbr, Zfp783, Alms1, Bmp3, Atad2, Pola1, Hmgn5, Ptcd3, Guf1, Zfp704, Fut2, Dek, Kif18a, Rnf149, Ice1, GM28285, Knl1,
Chek1, Gvin1, Atad5, Atrx, Slfn9, Usp24, Armc10, Nuf2, Tmem123, Klf5, Igf1r, Mki67, Dis3, Fastkd1, Camk1d, Cse1l, Spcs3, Ckap2l, Pik3r1, Gm14421, Zfp146, Lyar, Phip, Fignl1, Ano1,
Snph, Fancm, Ipo5, Blm, Tasor, Srsf3, Tut4, Mbnl3, Fam107b, Deptor, Nusap1, Naa50, Tmtc4, Ammecr1, Tra2b, Shprh, Dkc1, Mcm4, Ms4a4b, Mis18bp1, Pard3b, Akap19, Stag1, Supt16, Gm5641,
Slc1a1, Heatr1, Jakmip1, Smc1a, Spc25, Cnpy1, Pank1, Kcne3, 1700020L24Rik, Etaa1, Ticrr, Mycbp2, Hmgb2, Sgo1, Mdn1, Kif20b, Atad1, 2410002F23Rik, Cbfb, Wipf1, Epb41l2, Kbtbd11, Themis, Pdcd4, Tln2,
Ephb2, Nbeal2, Ubr2, Cdk6, Cenpf, Bcl2, Bcl11b, Prss32, Dbt, Pnpt1, Cyp39a1, Gmps, Srsf1, Smc2, Lrrcc1, Ehf, Slc7a1, B4galnt4, Rad18, Stk38l, Hnrnph1, Hipk3, Ets1, Prkdc, Pde8b,
Dennd4a, Paip2b, Gimap8, Sclt1, Wdr43, Akap8, Lgr4, Hells, Smc4, Hnrnpr, Gphn, Zfp770, L1cam, Cep295, Gm10052, Tmeff1, Eif1ax, Smc6, Pabpc4, Atm, Fbxo5, Zfp113, Pkp1, Clspn, Pole,
Taf15, Sh2d4a, Pds5b, Myb, Exo1, S100a16, Xpo4, AC139131.1, Zbtb14, Sowaha, Nhs, Cep250, Bclaf1, Cntrl, Zan, Tfdp1, Cbx5, Zdhhc13, Septin11, Cep192, Ptprc, Nsd2, Zfp329, Kif23, Wnk2,
Rfc1, 9930111J21Rik2, Api5, Mid2, Smc3, Aspm, Qtrt2, Zfp101, Taf1d, Slc1a5, Usp31, Mbnl1, Pwwp2a, Pms2, Ttk, Pitrm1, Cbx3, Ppp1r9a, Gvin-ps3, Lpar6, Tia1, Nop58, Hnrnpa1, Tox3, Qser1,
Ncapd3, Slc28a3, Sgo2a, Trim37, Cps1, Cenpe, Fgfbp1, Hdac2, Tmtc2, Anp32e, Topbp1, Atp13a3, Stard7, Pgm2l1, Cmah, Ivns1abp, Nucks1, Paqr4, Zgrf1, Sh3bgrl2, Rhoq, Atr, Trmt11, Fzd5, Zbtb1,
Plekha5, Wdhd1, Rif1, Dtl, N4bp2, Casd1, Syncrip, Ptpn4, Sack1e, Timm8a1, Luc7l3, Obi1, Myef2, Zbtb41, Fam76b, Nxt2, Top2b, Tcerg1, Trim59, Nr5a2, Gm15387, Arhgap11a, Amd1, Zkscan8, Uri1

Down-regulated or lower (250):
Creb3l3, Gapdh, Sectm1b, Nr0b2, Dcxr, Cdhr5, C8g, Slc25a45, Tor1a, Gpa33, Abcc6, Hpx, Tmc6, Urgcp, Slc25a1, Ggt1, Btnl1, S100a1, Igsf23, Vsig10l, Oas3, Sra1, Gprc5a, Espn, Cdipt,
Oas1a, Gstt3, Ormdl3, Phf1, Plin3, Sirt2, Zfp36, Klc4, Rom1, Lamp1, Susd2, Plod3, Pcx, Spsb2, Rhod, Nucb1, Entpd2, Crygn, Cltrn, Micu1, Uap1l1, Shb, Cryz, Glb1, Hacl2,
Trex1, Cdhr2, Tmem144, Hexb, Atosb, Nek6, C2cd2l, Snta1, Hcfc1r1, Crip1, B4galnt3, Unc5b, Atox1, Glmp, Crb3, Ehd1, Fam3a, Cblc, Apol9a, Oasl1, Slc5a6, Synpo, Vcpkmt, Tnfrsf23, Ghdc,
Gba1, Naga, Gstt1, Slc23a4, Apeh, Lipe, Tnfrsf1a, Dhrs7b, Trib3, Nherf1, Man2b2, Ttll2, Gpr39, Galns, Apol9b, Acot13, Atp6v0a1, Ovol1, Ttr, Ifit3, Bmp8a, Gabarap, Capn1, Prrg2, Podn,
Lgals3bp, Tango2, Ebpl, Plod1, Sack1g, Hagh, Junb, Gpr107, Amn, Edf1, Mien1, Gnai2, Cln3, Soat2, Eif6, Tbrg1, Rhoc, Dusp9, Hsd17b6, 5031439G07Rik, Pla2g12b, Sidt2, Tmem150a, Maged2, Cul7,
Adap1, Bst1, Prdx5, Irf7, Cgref1, H2bc4, Esd, Hyal2, Pxdc1, Ceacam20, Dhx58, P2rx4, Neu1, Necap2, Itm2c, Cd151, Abcb11, Fbxw9, Btnl2, Slc26a6, Card19, Stard3, Mocos, Ost4, Gm7889,
Mcoln3, Bcar1, Aqp3, Sema7a, Cidec, Cpn1, Sct, Prkcsh, Spink1, Syt12, Map2k2, Vps37b, Tmem106a, Ctsb, Tyw1, Slc25a44, Btd, Chmp1a, Pold4, Mfsd11, Ftl1, Ppp1r3g, Ltb4r2, Ifi27l2b, Ifnar2,
Tmem37, Man2b1, Wsb2, Isg15, Cdkn1a, Phospho1, Ctsd, Zdhhc12, Rilp, Sox13, Slc3a1, Gpr151, Cers4, Pheta1, Scamp5, Zfand2a, Atg2a, Ftl1-ps1, Hes6, Tnip1, Tspan5, Fchsd1, Rnh1, Hopx, Arhgef16,
Cyp2d22, Cdkn1c, Nkiras2, Tcn2, Prap1, Grina, Tmem140, Copz1, Fuom, Efhd1, Gm28040, Slc46a1, Abcd1, Rnf181, Agpat1, Oas1g, Maff, Tusc2, Alas1, Ceacam18, Apba3, Aldh3b1, Slc27a4, Acy3, Nfkbib,
Ddt, H1f2, Ccdc120, Abhd4, Shisa5, Eeig1, Dpep1, Pex16, Plk2, Thnsl2, Gstm7, Pcdh1, Plk3, Rnasek, Sap30l, Pm20d1, Mon1a, Coq8b, Vamp8, 1600014C10Rik, Cdc42ep2, Praf2, Apoa1, Ctsa, Acbd4

Set: Differential Intestinal Crypts Klf5 GSE79758 1
Study: GSE79758
